Set: BB-49-OQ60_0.01uM
Species: Homo sapiens
Database: Harmonizome dataset NIBR DRUG-seq U2OS MoA Box Gene Expression Profiles
Description: Dose=0.01uM, Doramapimod, Inhibitors of Signal Transduction Pathways;SAPK2 (p38beta) Inhibitors;p38 MAPK Inhibitors targeting MAPK14, MAPK11, MAPK13, MAPK12 (Novartis, 156422)
Link: https://pubchem.ncbi.nlm.nih.gov/compound/156422
Set type: drug perturbation
Association: gene-drug perturbation associations by differential expression of gene following drug perturbation
Measurement: gene expression by RNA-seq

Increased expression (6):
MYL6, RPL30, SERTAD1, NOP10, STOML2, THOC6

Decreased expression (24):
- GNB1L (G protein subunit beta 1 like)
- KLF16 (KLF transcription factor 16)
- EPS8L2 (EPS8 signaling adaptor L2)
- ENDOV (endonuclease V)
- RPL32 (ribosomal protein L32)
- ARHGEF7 (Rho guanine nucleotide exchange factor 7)
- TRUB2 (TruB pseudouridine synthase family member 2)
- FBH1 (F-box DNA helicase 1)
- SORBS3 (sorbin and SH3 domain containing 3)
- MORN2 (MORN repeat containing 2)
- PPP1R15A (protein phosphatase 1 regulatory subunit 15A)
- ADRM1 (ADRM1 26S proteasome ubiquitin receptor)
- FLYWCH2 (FLYWCH family member 2)
- KLC4 (kinesin light chain 4)
- ORMDL3 (ORMDL sphingolipid biosynthesis regulator 3)
- SLC12A5 (solute carrier family 12 member 5)
- DXO (decapping exoribonuclease)
- RRAGC (Ras related GTP binding C)
- ARPC5L (actin related protein 2/3 complex subunit 5 like)
- ZKSCAN5 (zinc finger with KRAB and SCAN domains 5)
- WIZ (WIZ zinc finger)
- SRSF4 (serine and arginine rich splicing factor 4)
- PLD2 (phospholipase D2)
- RIC8A (RIC8 guanine nucleotide exchange factor A)
